Organism: Homo sapiens
Source: Harmonizome dataset Carcinogenome Chemical Perturbation Carcinogenicity Signatures
Set type: small molecule perturbation
Association: gene-small molecule perturbation associations by differential expression of gene following small molecule perturbation
Measurement: gene expression by L1000 assay

Increased expression (440):
CXCL2, SLC2A6, TNIP1, RELB, IL1B, PSMD2, STX4, VGLL4, C2CD2, STK10, PMAIP1, WIF1, SQSTM1, MYH9, STIMATE, PPP1R13B, PLOD3, STXBP1, CXCL3, IER3, DRAP1, CCL20, NSDHL, LSR, DCTN1,
TRIB3, ALAS1, BMP4, STAP2, VAT1, TICAM1, PMM2, PYCR1, DNAJB2, AARS1, AKT1, FAT1, TMEM40, HMOX1, LRP10, SMIM40, SQOR, GPC1, APOBEC3F, GTF3C1, NCK2, SPATA2L, GARS1, OXSR1, TNIP2,
ADO, SIL1, CGB8, IFT54, LRFN3, CCND3, IL1A, PWP2, EDEM1, IRF6, PLP2, DUSP4, PDXDC1, ZNF764, H2BC9, RALA, ADRM1, CYTH2, PNPLA6, TPST2, AMMECR1, FYN, GDI1, BAD, PSMC5,
BRMS1L, NTAN1, PWWP3A, AMDHD2, ABCC5, KLC3, EIF3CL, CWH43, MICALL1, SLC37A1, FTSJ3, MYBBP1A, ELAC2, DOCK4, ZC3H12A, DAPK3, STX2, TWF2, CAB39, PTGS2, MCOLN1, FSD1, NECAP2, HMGCS2, NSD1,
SH2B3, CBARP, IGFBP2, MYO1D, PTGDR2, IL32, YTHDF1, RNF126, DDRGK1, CARS1, YEATS2, COL17A1, PYCARD, KATNIP, TMEM94, DDA1, H2BC12, TP53BP2, CTSL, RNF19B, GRK3, PLA2G15, KRT34, RPS6KA2, JAG2,
VASH1, MARK4, RRAGC, ZNF768, RUBCN, TMEM127, MICAL1, WASHC5, MYBL2, MBTPS1, TMEM74B, NCF2, PLCB3, RAB31, ZFAND3, IL15RA, SLC18A2, FCHO1, TSGA10, H2AC19, ABR, EIF2B5, DRAM1, CPLANE2, UGDH,
HYOU1, PICK1, SNAPC4, AGPAT4, MYO5A, GALR2, CDC34, NACAD, MMP15, AVEN, ADAP2, MTSS1, RAI14, CTNS, NFE2L1, TIE1, CRLF2, DPYSL2, RBM41, PNKP, LRRC59, SEC24C, BUB1B, CSRP1, PTPN1,
PIAS4, MOK, CUX2, FAM114A1, ARHGEF18, CYB5R3, TLK2, CPSF4, PMP22, MGAT4B, TNFSF15, MVP, KIAA0930, HDLBP, GAS6, PAK4, WWC1, GRB7, PRDM4, KCTD5, IL4R, CSF2, LAMB3, PALM, ARHGEF7,
LAMC2, VWF, LAMC3, MACO1, WDR13, IBSP, CHST15, DDX41, FAM50A, RNF40, TIMP2, CD163L1, NXF3, TSR3, MTMR14, CEP131, CHST1, SMURF1, LIG4, LONP1, GCC1, NAA60, AGR2, AP3D1, TRIM36,
H2BC5, LRRC32, E4F1, RHBDF2, ZC4H2, EHD1, DENND2A, MYL9, ALOX5AP, S1PR5, ULBP1, SART1, YIPF3, MON1B, LPGAT1, WBP1L, AIFM2, ICAM1, PCYT1B, VPS37C, RAP1GAP, CTDP1, SMARCAL1, SHISAL1, CELA2B,
H2BC4, TMEM132A, FSTL3, KRT3, GRINA, DKK3, CCDC69, EHD4, CDPF1, UBQLN3, FUT1, RABEP2, CYP2W1, OGDH, LRRK1, ATRNL1, USB1, KAT2B, SLC38A12, AQP8, DDX19B, CSPP1, CLEC5A, CEBPE, RETN,
MMP9, FARP2, CLIP2, KCNK1, THAP4, STYK1, COL9A2, TES, SERPINB8, CLTCL1, QSOX1, STON1-GTF2A1L, SHMT2, TOR1B, ELMO1, BMP8B, SPAG1, RIPK2, LIN37, KCTD17, GPR137B, GRN, SEPTIN5, ARHGEF5, TLCD3A,
RAG2, ZC2HC1C, TNFRSF11A, CCP110, NUDC, LRPAP1, DIPK1A, SCUBE2, RUNX3, CDK14, ZNF696, ABCA12, OSBPL2, CPTP, PSEN2, GALNS, PLXND1, NUPR1, BCORL1, PPP1R26, JMJD6, ADAM2, SQLE, HEATR6, BCAP31,
DHX38, CMAS, VAMP8, BTBD7, SPI1, RAB8A, CAMTA2, ARHGEF4, MAPKBP1, PHF13, AKAP4, PHLDA2, CCDC88A, MMP17, PARP12, NOMO3, SIRPA, SLC12A4, CANT1, PITPNA, TGFA, SMARCA4, HIP1R, RBCK1, GAS2L1,
KLHL36, TAF5L, STUB1, ZNF668, HTRA1, PLEKHS1, GH2, C3AR1, STXBP2, CHD8, FSHB, UBE3C, PYGB, EPS8L1, SRD5A2, GNAZ, CDCP1, CDH5, FSCN2, NXN, UBE2Q1, MYH11, GTF2F1, GATAD2A, DOK7,
CES3, ABCD1, ZNF205, MALT1, SOCS2, PEX14, TXNRD1, ZNHIT1, NCF1, MAP3K11, ATOSB, ISG15, CX3CL1, PTHLH, CLTB, ICAM2, ZBTB7A, CEMIP2, DGKE, FOXL2, SH2D2A, P2RX3, SIRT6, MEST, IL24,
SLC15A3, CD63, ARFGAP1, TOP6BL, DENND1B, POMT2, IPO13, JADE3, PIEZO1, ZNF821, HBEGF, PDE4A, GLRX, TBCB, IL12B, RNF25, FAF2, KCNG2, YARS1, UBE2O, DNAI4, THSD7A, KRTAP1-1, IQSEC2, PIK3CA,
LOC102724560, SPINT1, ATP11B, CLXN, ABCA7, SLC4A2, LMBR1, NOL3, EFCAB6, TPD52-MRPS28, NFATC2IP, CHIA, INHBE, CCDC92, FGFR4

Decreased expression (501):
HOXA5, UBE2C, TOP2A, OXA1L, DDIT4, ATP1B1, HADH, CDK1, CRTAP, NUSAP1, RPA3, CD44, CDC25B, CCNA2, KHDC4, TMED10, DCK, TIMM9, ALDOC, GTPBP8, CD58, PPIC, LDHD, NDUFB6, SESN1,
TEX10, GTF2A2, EAPP, PCNA, PCCB, STMN1, PSMG1, ITGAE, EZH2, B4GAT1, GADD45B, MAD2L1, NUP133, ADH5, BACE2, MSMO1, HOXA10, GNPDA1, UBR7, RGS2, PSMA3, COPS4, CTR9, COQ6, IARS2,
CISD1, TSPAN6, ZDHHC6, LYRM1, GOLGA7, VPS28, LSM2, SNRPE, CDK4, PGM1, C2CD5, SDHD, TXNDC9, ACYP1, PTCD3, RBMX, MNAT1, SDHB, SNRPD3, MDH1, CASC3, NUDT6, ACOT2, HOXA4, PSME1,
KDM3A, BZW2, TOMM20, ZNHIT3, DEK, POLG2, NLRP4, MRPS16, HAT1, LACTB2, NR1D2, CPNE3, FABP5, DNAJB1, LBR, NFIL3, SKP1, MED28, SLC5A6, G3BP1, ECD, HNRNPDL, MRPL3, PRUNE1, NNT,
EIF4E, C1QBP, PPP2R3C, CRYL1, LAMTOR3, TARBP1, SLC9B2, BMPR1A, FBXO3, PPP1R8, ICAM3, POLE2, OSGEPL1, TOMM70, ACY1, HMGB2, TM2D3, TSC22D3, DLGAP5, ATRAID, ARID4A, CLPX, TCEAL1, ALG6, SKAP2,
FOXJ3, THYN1, NUP54, BCCIP, PSRC1, IPO7, PSMG2, TMEM14B, ADI1, MARCHF5, COL6A3, MIS12, POLE3, CDC37L1, PPA2, FAM216A, RBM14-RBM4, CREG1, WDR5B, AIMP1, CDCA4, PLP1, RBBP4, RPP30, TMEM168,
MBIP, YTHDC1, ATP5PO, ACADM, BRIX1, UBA3, RFC3, PUM2, DARS1, DPM1, SUV39H1, PALS1, RBM39, ATP5MC1, BCKDHB, TMEM106B, MRPL39, SNRPG, PSIP1, TOPBP1, FOXRED2, CD164, TEAD1, CBX3, MAT2B,
MAGT1, MPV17, ACTR6, TBP, PDHB, CRIPT, ARID4B, PBK, CRYZ, C1QTNF3, ATP5MC3, FBXO5, MRPS22, RBM7, MMADHC, TMEM267, CCNF, TP53, GEMIN2, GNL3, CETN3, SELENOF, TMEM38B, SDR39U1, MIS18A,
DDX50, RPS25, HDAC2, HDDC2, NUP43, EML4, NLRP2B, DUSP11, SDHC, DNM1, DET1, CENPA, PARP2, UQCRC2, ZNF83, TRMT11, NPR2, CYCS, VTA1, TFB2M, COMMD10, ADNP, KANSL1, SS18L2, DEPDC1,
RABGGTB, TEFM, ATP5PF, EIF4EBP3, PSMA6, THTPA, HLTF, IMPDH2, CDC23, HMGN1, ASF1B, NUP37, CHEK2, TM2D1, LSM3, SLC37A4, PACSIN3, FASTKD3, SOCS5, HAUS4, PRELID3B, CDKN3, YME1L1, ZNF143, ZBTB25,
RABL3, OXSM, GOLT1B, CD81, TOMM22, TMEM258, HIKESHI, ACTR10, RNMT, MRPS30, SPRY1, SLC25A46, CDC42, RCAN2, CIRBP, ARL6IP1, CAAP1, NUP205, MRFAP1L1, PRKAA1, CCNG1, HOXA1, CAMLG, SPG21, COG2,
KANSL2, ANKRD17, UBE2E1, PCLAF, SRSF3, XPNPEP1, WDR43, IFT46, EXOSC8, HSPA14, AP1S2, POT1, KIF11, RACGAP1, CNIH1, SKIC8, LETMD1, YAF2, ANKRA2, PRKCD, GTF2B, CAPRIN1, STX10, USP19, NFKBIA,
COL3A1, UBA2, HNRNPR, COASY, SRSF7, DHX15, ANP32E, CAPZA1, LIN7C, SYPL1, RLF, DARS2, MAT2A, NDC1, SIX1, PIGF, PUS3, TTC33, CZIB, ELAVL1, NIT2, MRPS18B, TMEM260, GCSH, SF1,
COX7B, NUCKS1, CUTC, TXNL1, PEX12, INTS13, LOC102724023, METTL4, SYNGR3, COXFA4, DHX29, SSBP1, FNBP4, ALG8, SLC16A4, GABPA, BIRC5, DENND2D, NEIL3, SLC38A6, ZNF175, ANAPC5, XPO1, GRID1, RSRP1,
ANXA2, PSMC6, EED, EIF1B, SDHAF3, NDUFA7, AKR7A2, CASQ2, COQ3, POLR2K, HAX1, ARPC3, MCM3, TIPRL, DONSON, TMEM14A, PRKAG1, IL16, SPRY2, ENOPH1, PRMT3, PTTG1, ARFGAP3, NDUFA1, ADPRM,
ZNF106, FKBP14, NUDT21, POP5, FOXO3, AGMAT, DCLRE1C, SNX5, EDNRB, SRSF10, LOX, MATR3, RAPGEF6, PDSS1, THAP12, TP53RK, TOMM6, RPS3A, CCNT1, POLR2G, CCT4, COL1A2, DDX46, ATP5PB, SRP9,
SLC25A36, TMEM126B, ACP6, SMAD5, RTRAF, ELP4, OIP5, PER1, SYT2, RBFOX1, ABT1, CRY1, RWDD1, KRT76, PNRC2, BCL11B, AUH, UNC119B, LYRM9, CEP76, TTC17, BOLA1, MDFIC, USP1, ETV1,
APEX1, CGGBP1, VAMP4, RPL27A, ALG5, GPN3, SNRPD2, ATP5F1C, DNAJC24, AASDHPPT, CDK7, NEK9, NUP153, TRIM6-TRIM34, RPL39L, PRDX3, PRPF38B, TAF9B, LAGE3, RBM23, H2AZ1, ASF1A, REV3L, SELL, RBMS3,
MORC3, MGST2, CKS1B, HSDL2, PRPF4, UBE2NL, TRAT1, CD320, HEATR1, AP3M2, KCNE4, MRPL42, SIGMAR1, LTN1, ABCD3, TBC1D15, ASPM, DDTL, RRAGA, NEK2, COQ2, MYCBP, TMEM9B, CKS2, NAT10,
SPCS1, ZBTB38, VAV3, POLR3F, CLDN15, RHOA, GFPT2, CUL4B, TMED2, MCM9, RPS10, TMPO, UIMC1, INTS12, CNBP, ASH2L, HNRNPK, COX15, HACD3, UNC50, CAPZA2, GATM, ALDH9A1, MTHFD1, RSRC2,
FHL5

Gene set: CRCGN015_MCF10A.WT.HP_24H:J23
2,2',5,5'-tetrachlorobenzidine 33.66 um perturbation at 24 h in MCF10A.WT.HP (Carcinogenome)
